# BRD-K56961909

Organism: Homo sapiens
Source: Harmonizome dataset LINCS L1000 CMAP Chemical Perturbation Consensus Signatures
Set type: small molecule perturbation
Association: gene-small molecule associations by differential expression of gene following small molecule perturbation
Measurement: gene expression by L1000 assay

Increased expression (4):
- RPS6 (ribosomal protein S6)
- UBA52 (ubiquitin A-52 residue ribosomal protein fusion product 1)
- MT2A (metallothionein 2A)
- PAICS (phosphoribosylaminoimidazole carboxylase and phosphoribosylaminoimidazolesuccinocarboxamide synthase)

Decreased expression (6):
CLTC, ZNF586, TTN, KLF1, PSMD10, ZNF134
